Organism: Homo sapiens
Source: Enrichr library Sciplex Drug Perturbation Signatures 2025
Set type: genes differentially expressed after treatment with a drug or compound
Resource: https://jaspar.elixir.no/

Up-regulated or higher (500):
AAK1, ABCC1, ABCC2, ABCC3, ABCC4, ABL2, ABTB3, ACBD6, ACER2, ACYP2, ADGRV1, AEBP2, AGFG1, AK1, AKAP13, AKAP9, AKR1C1, ALDH3A1, AMIGO2, ANAPC16, ANK3, ANKRD12, ANKRD28, APLP2, ARHGAP17,
ARHGEF12, ARHGEF28, ARHGEF3, ARL15, ARL8B, ASAH1, ASAP1, ASCC3, ATG10, ATG13, ATOSA, ATP2A2, ATRX, ATXN10, ATXN3, AUTS2, B3GALNT2, B4GALT1, BABAM2, BAIAP2L1, BASP1, BAZ2B, BCAS1, BCAS3, BCL2L1,
BICC1, BICD1, BMP6, BMPR2, BRWD3, BTG1, C1S, C5, CA12, CADM1, CAMK1D, CAMK2D, CASK, CASTOR2, CCNB1IP1, CCND3, CDC42BPA, CDH17, CELF1, CEMIP, CEMIP2, CEP85L, CFAP44, CFH, CHD9,
CHKA, CLDN2, CLTCL1, CMTM4, CNST, COG5, COL18A1, COL4A3, COL4A5, COP1, CPEB2, CPEB4, CREB3L2, CREBBP, CRTAP, CSNK1A1, CSNK1D, CSNK1G3, CSTPP1, CTNNB1, CTSD, CTSL, CUL3, CUL4A, CYFIP2,
CYP4F3, CYRIB, DCAF10, DENND11, DENND4A, DENND5A, DFFA, DGKD, DHRS3, DLG5, DNAJC12, DNM1, DOCK5, DPY19L1, DSCAM, DST, DYNC1LI2, EBF1, EEPD1, EFNA5, EGLN1, EHBP1, EIF4G3, ELOF1, EML4,
ENAH, EPAS1, EPC1, EPHX1, EPS8, ERBIN, ERC2, ESYT2, ETV6, EVA1C, EXOC2, EXOC6B, EYA4, FAF1, FAM107B, FAM168B, FAM177A1, FAM222B, FBXL17, FBXL20, FBXO22, FBXW2, FGD4, FGL1, FHIT,
FN1, FOSL1, FOXN3, FRMD5, FZD6, GALK2, GALNT1, GBE1, GCC2, GCLM, GCNT2, GCNT3, GLIS3, GNA12, GOLGA3, GOLGA4, GOLGB1, GPCPD1, GRAMD1A, GRN, GSK3B, GUCY1A2, HAVCR1, HDAC4, HDAC8,
HECW1, HGSNAT, HIF1A, HKDC1, HM13, HOOK3, HP1BP3, HSD17B14, IBTK, IDH1, IFT81, IGF1R, IGF2BP2, IGF2R, IGFBP4, IL18, IL1R1, IMMP2L, INPP4B, ITFG1, ITPR2, ITSN1, ITSN2, JAK1, KCMF1,
KCNT2, KDM6A, KIAA0319, KIAA0586, KIF13B, KLHL24, KLHL5, KYNU, LAMB1, LAPTM4B, LARP4B, LDLRAD4, LGALS3BP, LIMCH1, LITAF, LMCD1, LRMDA, LRRC23, LRRFIP2, LUZP1, MAML2, MAML3, MAP1B, MAP3K1, MAP3K2,
MAP3K8, MAP4, MAP7, MAPK6, MAPK8, MAST4, MATN2, MAVS, MBNL2, MCU, MDM2, MEGF8, MFHAS1, MICU1, MINK1, MLEC, MLLT10, MLPH, MMD, MMP7, MPG, MRTFA, MSI2, MSN, MVB12B,
MYO1B, MYOF, NACC2, NADSYN1, NAMPT, NBEA, NCOA1, NEDD4L, NEK10, NFAT5, NFIA, NFU1, NPEPPS, NR3C1, NR4A3, NR5A2, NRG1, NT5C2, NT5DC1, NTN4, NUDCD3, NUMB, OSBPL1A, OSBPL8, OSBPL9,
PACSIN2, PAPPA, PARP4, PARVA, PATJ, PAWR, PBX1, PCDHB16, PCLO, PCMTD1, PCNX2, PDE3A, PDGFD, PDXK, PELI2, PFKFB3, PGM2L1, PHACTR2, PHF14, PHIP, PHKB, PHLPP2, PIAS1, PICALM, PIK3C2A,
PIR, PKD1L2, PKN2, PLA2G4A, PLAUR, PLCB1, PLD5, PLEKHH2, PLEKHM1, PLS3, POLH, POU2F1, PPFIBP1, PPM1D, PPP1CB, PPP2R5C, PRAG1, PRKRIP1, PRSS23, PSME4, PTBP3, PTEN, PTGES2, PTGR1, PTK2,
PTPRF, PTPRM, R3HDM2, RAB10, RAB1A, RAB27B, RAB3B, RAB7A, RAI14, RALGAPA2, RALY, RAP1B, RAP1GAP2, RASEF, RASSF3, RBFOX3, RBM20, RBMS1, RBPMS, REEP3, RERE, RERG, REV3L, RGS20, RHOBTB1,
RHOQ, RHPN2, RIC8B, RIMKLB, RNF115, RNF13, RNF149, RNF19A, RNF213, ROCK2, RORA, RSPO3, SAMD4A, SAMD5, SASH1, SAV1, SCAPER, SDCCAG8, SEC24A, SEL1L3, SENP6, SERPINE1, SERPINE2, SESTD1, SFMBT2,
SH2B1, SHANK2, SHLD1, SIPA1L3, SLC20A2, SLC22A23, SLC23A1, SLC25A16, SLC27A2, SLC38A1, SLC38A9, SLC41A2, SLC7A11, SLC7A5, SLCO3A1, SLMAP, SMAD3, SMIM29, SOX4, SPAG9, SPATA6L, SPECC1, SPPL3, SPRED2, SQSTM1,
SRGAP1, SSH1, SSH2, STAT3, STT3B, SULF2, SUPT6H, SUSD1, SVIL, SYNE2, SYT1, TACC2, TANC2, TARBP1, TAX1BP1, TBC1D8, TBK1, TBL1XR1, TET2, TEX9, TGFB2, TGFBI, TGFBR2, THRAP3, TIGAR,
TIMM17A, TLE1, TM4SF20, TM9SF3, TMC7, TMCC1, TMEM117, TMEM263, TMEM65, TMOD3, TNFRSF10B, TNFRSF10D, TNFRSF21, TNFSF15, TNPO1, TNPO3, TNRC18, TNRC6A, TNRC6B, TP63, TRAM1, TRIM66, TRIML2, TRIO, TRPM7,
TSC22D1, TSPAN15, TSPAN5, TTL, TTLL10, TXNRD1, UBAP1, UBE2B, UBE2D3, UBE2G1, UBE2H, UBTD2, USP22, USP34, VPS13D, VPS35L, VPS54, WAPL, WARS2, WDFY3, WDR33, WDR7, WDR72, WIPF1, WSB1,
WWC1, XPC, XPR1, YAF2, YBX3, YIPF4, YWHAQ, YY1AP1, ZBTB20, ZBTB38, ZBTB4, ZCCHC2, ZDHHC13, ZFC3H1, ZFHX3, ZFP36L1, ZFX, ZMAT3, ZMAT4, ZNF148, ZNF254, ZNF331, ZNF33A, ZSWIM6, ZYG11B

Down-regulated or lower (500):
SNTB2, PDE1C, CAPNS1, SET, CENPI, ENO1, CSGALNACT1, ANP32A, SETD2, PSMD5, RPS27A, KIF13A, RPS3, TSC2, FIGN, EPB41L1, NOL10, DBF4B, IGF2BP3, HSPA1A, LRP6, UBE2Z, RACK1, NQO1, DKK1,
CADM2, DCAKD, KRT7, TMC5, ATP1B1, PRNP, ECT2, SOS1, UBL4A, UGGT2, GCLC, ASXL1, GNPDA1, PSMB7, TLK2, NUDT19, TPX2, WDR62, CACNA2D1, PRRC2B, FGB, MIS18BP1, KPNB1, ARMH3, STX8,
LOC112694756, KLF5, MAPK14, ZNF142, CD44, VPS72, PLXNA2, HSP90AA1, UGGT1, FOXK2, TPI1, TMEM44, AURKA, IQGAP1, S100A4, PSIP1, RPL28, KHDC4, HSP90AB1, PRR11, ELMO1, SCD, TTC17, HEATR1, MBTD1,
SNRPB, LARP1, PKM, HNRNPU, HNF1A, FLNB, NUP210, TRNP1, LRRK2, CTDSPL2, SLC39A11, MBNL1, ZNF146, RPL19, TBCD, POLR2A, MACF1, VIM, TESC, CDK5RAP2, EAPP, THSD7A, MGST3, ST6GAL2, PPP2R5E,
PTMS, PLEC, SRPK2, ITGAV, ACTG1, CYP24A1, SLC2A6, TOM1L1, DOCK9, POLR1A, PHF21A, CCDC88A, UBXN2A, GPX2, FOXK1, MYO5C, DAPK1, TNKS, TMPO, BLTP3B, GCN1, PIGB, RPL27A, CAMK2N1, POLA1,
GMDS, RAD51B, RPL30, GTF3C4, UIMC1, CDC42EP4, PRKCA, P4HB, PACS1, SLC12A2, DENND1A, PPP1R21, RPL31, BZW2, OSGIN2, TBL1X, DIS3L2, RRM2, EZR, UBA2, FANCM, ZC3HAV1, USP39, SREBF2, CCDC47,
CACNA1D, RC3H1, BSG, GPRC5A, ARID1A, FOXP1, CENPK, TXNDC15, YWHAE, CENPE, FTH1, ZNF652, FANCI, CDC25C, ACLY, H1-10, AKR1C2, PDE8A, MYO19, IPO9, NOP56, ASCC1, SKAP2, EIF5B, ACTN4,
KIAA0319L, TANK, MUSK, PDE4D, DTL, RPSA, HNRNPF, RAD9A, HERC4, DHX8, PDE4B, AKR1B10, AP2S1, GON4L, ALDH1A1, RPLP1, PUM3, PHTF2, C1QBP, HSPA4, ANKRD30A, DIAPH3, ANXA2, FAT1, CSNK2A2,
ALDH3A2, DNAJC5, TOP6BL, RNF216, FBL, SLTM, GOLPH3L, ADGRG6, PTGES3, ARHGAP26, COMT, THSD4, PPARG, MACROD2, SYNGR2, RPL37A, LAMA5, DNAAF9, S100A11, FRMD3, CHRNA5, BRCA2, VDAC1, RABGAP1L, SMCHD1,
TKT, SPTLC2, COPS3, RRP12, FLNA, RSF1, KNTC1, FRYL, RPL35, NFIB, ANXA4, ATP5F1B, PUS7, NUP107, NOP58, SLC47A1, TAF15, SAE1, EIF3H, AKAP12, NAA50, CMSS1, SRBD1, NRIP1, LDLR,
SMIM44, LARP4, DIP2C, RPL37, RPS16, ZNF367, RPS21, LSM14A, MSH6, ATP1B3, TXN2, ANLN, GRB2, PHF20, ZCCHC10, FADS2, MTDH, CNNM1, ASH1L, DHTKD1, ZNF618, FTL, CEP128, TIMM50, OPHN1,
MKI67, FTO, GDI2, ASPH, CLPTM1, SMU1, FAM168A, CTCF, METTL16, PRKDC, VASP, EREG, UNC13A, PHGDH, SERINC5, AKR1C3, PRPF8, MPHOSPH9, NF1, KCTD20, TMTC2, MYO18A, KRT8, KIF23, MYO1E,
APBB2, RPS11, NCAPD2, DBF4, ANXA1, ERC1, MTHFD1, MZT2A, MPZL1, STK24, SCFD2, LGR4, BRIP1, TMEM87A, IARS1, KIFC3, USP7, VAV3, PA2G4, PTPRG, SMC4, LSG1, SAP130, S100A10, GPR39,
FBXO17, ITGA3, PTPRA, JUP, RBM15, ALG8, BRD4, ZNRF3, PRDX1, GAPDH, KIF20B, SF3B2, SOX9, PMS1, H3-3B, LRPPRC, TRIM37, ANAPC11, USP32, TUBB, TM4SF1, NEIL3, POLK, GINS4, UTP6,
CCT3, CCDC138, ADCY9, CAB39, GNAQ, SGMS1, WDHD1, RPLP2, XRN1, EDN1, WWTR1, UBE2K, BRCA1, TPR, VRK2, PHB2, MCM4, CNTNAP3B, CMIP, IQGAP2, ELAVL1, ARHGAP18, PRRC2C, POTEF, DHDDS,
USP33, SH3D19, NCOR1, NCAPG2, MUC5AC, MCM8, SMARCC1, EIF5AL1, STK39, RPL13A, VPS13C, KLHDC4, PRC1, TRIM13, UGDH, URI1, FGFR1, ASPM, THRB, ID1, PTPN3, IPO7, PFN1, MTUS1, SLC3A2,
PPM1G, MPP3, NCOA3, FCGBP, XPO1, SLC1A5, TOP2A, NT5C3A, ZC3H3, KMT2E, MKLN1, ZCCHC7, PTPRK, RIOK3, KRT81, BAZ1B, DIP2B, GRAMD1B, FKBP4, CNTN1, CENPF, TMSB10, YME1L1, RBMX, COX8A,
ELF2, UBAP2, LRIF1, RPL23A, KMT2A, LMTK2, RTN3, PDIA5, ATAD5, OPA3, GIPC1, HSP90B1, RPLP0, USP25, SEPTIN9, KDM2A, RPL7A, ARHGAP11B, EPHA6, ACACA, S100A6, TCF12, NUCKS1, TOPBP1, RABL6,
PDS5A, NFATC2IP, TNFRSF1A, LDHA, NSD2, TBC1D5, PIBF1, PDLIM5, GPC6, GPATCH4, AGR2, EIF3K, MED13L, MAGT1, RPL8, PPIP5K2, ASAP2, HACD3, RPS14, PDIA6, SBF2, MRPL13, RPS6, KIF18B, COA1,
TUBA1B, DNAJC7, FBXL5, UTP20, SEMA3C, KRT18, CENPP, PTMA, DNPEP, RHOT1, MYO5A, KIF14, CLU, R3HDM1, SAMD4B, RPL38, PARD3, CUX1, SLC25A43, WWOX, PSMA4, RAD18, TMBIM6, ZRANB3, FKBP5

Set: A549 ALISERTIB 1ΜM 72H
